# BRD-K00808919

Organism: Homo sapiens
Source: Harmonizome dataset LINCS L1000 CMAP Chemical Perturbation Consensus Signatures
Set type: small molecule perturbation
Association: gene-small molecule associations by differential expression of gene following small molecule perturbation
Measurement: gene expression by L1000 assay

Increased expression (225):
ZNF107, MAN2B1, SPP1, MOB1A, TSPO, RPGRIP1L, NME1, FZD1, EPS8, STAM2, ERH, MATCAP2, IFT81, SPATA7, ZNF14, BZW1, SDHAF3, ZNF112, TRIM9, FANCI, ZNF529, POM121L9P, ITPR1, PRELID3B, TAB2,
COQ3, KCNK1, GNL3, IQCK, KRIT1, DCTPP1, ZNF493, PHYH, EXOG, RAN, PSD3, IKBKB, GOSR1, THAP1, SEC23A, INPP1, ZNF180, IRS1, GTF2H2B, IFT57, TEAD1, DHRS2, GGA2, PCNP, ST8SIA1,
STX7, ZNF226, FDX1, ZNF43, EEF1AKMT3, ASPH, RANBP1, TRMT11, PBK, ZNF430, CRYZ, TSFM, ZNF117, UEVLD, NRN1, RPS26, CEP290, CMPK1, PGAP1, CENPN, HNRNPK, LHFPL2, BBOF1, ANAPC10, FZD3,
LAMTOR5, SDC2, NETO2, TASOR2, SFMBT1, RNFT1, ANKH, PEX12, ADAM9, PGK1, RAB29, SNAPC1, UGP2, CHCHD2, CNTN1, L3MBTL1, CERS6, ANO1, SEC23IP, CCDC30, TRPC1, RHEBP1, DGUOK, LYPLA1, LOC155060,
AP1B1, FCF1, CCNC, UGGT2, CRIP1, PHLPP2, CTNNB1, PROS1, CGGBP1, YEATS4, SSPN, DYNC2I1, USO1, SLC39A14, NUDT9, CYB5R4, PIGH, NUDT6, LRRC1, POLR2K, PLAGL1, ZFP37, TOM1L1, SNX7, ZNF248,
ZBTB35, CHMP2B, B4GALNT1, ARL1, BEX1, DCLRE1C, GPM6B, EIF1B, PLCXD1, YWHAQ, LINS1, COQ10B, ACOT11, MREG, NEIL3, PLSCR4, PMPCB, PSMA7, BICD1, PER2, ZFHX4, PPP4R3B, SLC16A6, ZNF274, NFIB,
ZFP30, PDCL, LRIF1, ARL2BP, CCNT2, CNIH1, ARPC5, TPD52, PDCD6, BAZ1A, TCEAL9, DUSP12, SLA, CROT, HK2, PAX5, NSMCE4A, RNF170, RFPL3, KRT10, SDHB, SRI, RARRES1, KIF5C, RHPN1-AS1,
CCL17, MTERF1, PRPF39, CCR6, ACO1, TRAM1, METTL8, CLMN, LAIR1, DMAC2L, DZIP1, GNG4, BBS10, TMEM106B, SERPINB5, TENT5A, PDCD6IP, DSE, PDS5B, DPY19L2P2, PRSS3, LAMTOR3, DHDDS, TPRKB, IER3IP1,
GINS1, DIP2C, MFSD6, SEPTIN10, ZNF239, AK4, GBE1, DSTN, VEZF1, TSN, DAZAP2, CENPX, HNRNPDL, RFNG, DNAJA2, GALNT12, PCDH9, PPIC, DCAF13, RAB40B, SLC5A4, MRPS28, ZNF273, RPSA, FCGR2B

Decreased expression (247):
GADD45B, NCDN, TBC1D17, ITGAL, SLC12A6, PLAG1, PLEKHO2, CFP, NR1H2, SRD5A1, GPR176, FCN1, SMG6, ZNF668, TLL2, FBXL18, ACTA1, ATG13, MYO1F, TENM3, MAP3K11, HDAC5, RTN2, SEM1, TNFRSF1B,
DOK2, SLC48A1, BCAT2, POLRMT, GSK3A, RIPOR2, NR4A1, IFIT3, TNNC2, ACTN3, TEAD4, AGPAT1, ZBTB22, APOBR, SCN1B, MYH8, GP9, SOCS3, CDC14A, TFE3, SIGIRR, SNPH, MIER2, TMEM132A, PIP5K1C,
F10, EHMT2, LGALS2, TMEM39B, PART1, WDR18, GFI1B, CCDC28B, B3GAT3, KIT, RAB35, ZNF544, RPS6KC1, SAMHD1, IFITM1, BRMS1, PIAS4, ZNF263, NDOR1, ETV4, STX6, IFITM2, UROS, MYH3, SAC3D1,
FUT1, ZMYM2, SF3A2, SPANXD, FOXH1, CD93, DDX41, RPRD2, THSD4, NACAD, FLOT1, SETD3, PRKCI, NTHL1, ROBO4, ADAMTS8, RNF187, IL23A, ADIPOR2, APBA3, COMMD9, YWHAE, VAC14, DNAH9, USP21,
LHPP, MICU1, NCLN, IFITM3, XAF1, ZNHIT2, ZYX, KLC2, SH3BP4, PLD3, SLC26A6, CELF2, CACNA2D2, BTF3P11, MYL11, MMRN1, G6PC3, ACVRL1, SAP18, DRICH1, SCARB1, EGLN2, AOAH, SOD3, PARVB,
ADAMTS1, STK10, STRN4, CUTA, DGKZ, REEP5, CD48, ATG101, PPP1R15A, SPEN, MRPL2, ZNRD2, CTF1, ATG9A, POU5F1B, MYBPH, RGS3, MYL5, ABO, DVL2, EHBP1L1, TTC13, GCDH, VAMP2, PSMC5,
ISL1, CACNB3, P2RX7, PRKAB2, TADA3, LSM12, FRS3, EXOC3, SIL1, MIS18BP1, TTLL1, CCDC88C, RPRM, PLEKHJ1, MEST, SSBP3, LDB1, GFRA3, MISP, THAP4, TNNT3, FGL2, ACTR1A, SYNGR1, AREL1,
EXT1, H2BC14, H3-4, IFIT1, CUL3, RABIF, GOLGA1, APOBEC2, PAX1, UBAC1, ZDHHC3, PRKACA, MYOG, HRC, LILRA1, TMEM115, AP2A2, ZNF467, ATP8A2, GBF1, POLR3C, SF3B4, CCNA1, BRSK2, GATA1,
RNF44, MEIS1, MCTP1, LENEP, CHRNE, HIC1, MAP2K2, TMEM222, YIPF3, MYG1, PSMF1, DNM2, MAP4K2, FSD1, ST6GAL1, FXR2, MEGF9, RERE, MRPL28, MEF2D, ITGB1BP2, C11orf68, ST8SIA5, TSSC4, ARHGAP1,
UBE2S, C1QTNF1, ARHGAP26, HSPA2, GNPAT, KLKB1, QPRT, CBX2, PSTPIP1, CCNK, PKN1, C22orf31, FGF18, IER2, LDLRAP1, FFAR3, SPRY4, THYN1, TEC, COG7, CCDC9, PRUNE1
